Organism: Homo sapiens
Source: Enrichr library LINCS L1000 Chem Pert
Set type: genes differentially expressed after treatment with a drug or compound
Resource: https://clue.io/

Up-regulated or higher (24):
TCF3 LHCGR CLEC16A JPT2 NPBWR2 NR2F6 PMP22 PNLIPRP2 ST3GAL6 PMPCA L1CAM ABCE1 SPP1 BNC2 PPIA ITGB3 CRB1 RNASEH2A EPS8 RARB PPFIBP2 MAP2K2 APOA1 ACTL7A

Down-regulated or lower (12):
- ASIC2 (acid sensing ion channel subunit 2)
- BABAM2 (BRISC and BRCA1 A complex member 2)
- CALM1 (calmodulin 1)
- CCDC33 (coiled-coil domain containing 33)
- CCDC40 (coiled-coil domain 40 molecular ruler complex subunit)
- CHRNG (cholinergic receptor nicotinic gamma subunit)
- DAXX (death domain associated protein)
- KLF3-AS1 (KLF3 antisense RNA 1)
- ODR4 (odr-4 GPCR localization factor homolog)
- OXCT1 (3-oxoacid CoA-transferase 1)
- P4HA2 (prolyl 4-hydroxylase subunit alpha 2)
- PCLAF (PCNA clamp associated factor)

Set: CPC020 PC3 24H-chlorambucil-10.0
